# BRD-K98079119_2,4-difluoro-N-{4-[2,2,2-trifluoro-1-hydroxy-1-(trifluoromethyl)ethyl]phenyl}benzamide_HT29_6.0_h_10.0_um

Organism: Homo sapiens
Source: Harmonizome dataset LINCS L1000 CMAP Signatures of Differentially Expressed Genes for Small Molecules
Set type: small molecule perturbation
Association: gene-small molecule associations by differential expression of gene following small molecule perturbation
Measurement: gene expression by L1000 assay

Increased expression (16):
1060P11.3, ATP1B3, CTSC, CXCL12, EMX2, LPXN, MLLT11, NME4, QPCT, RARRES1, S100A7, SLC39A8, SOX9, SRPX, TGM2, ZBTB18

Decreased expression (20):
ACKR3, ALB, ARMCX2, CLC, CPE, CYP4B1, DHRS2, EPAS1, GSTM3, KRT20, PLEKHM1, PLVAP, RBP4, SCUBE2, SPINK1, THBS2, TIPARP, TMT1A, VTCN1, ZNF91
